CPC002 PC3 24H-camptothecin-10.0
Homo sapiens, Enrichr library LINCS L1000 Chem Pert

Set type: genes differentially expressed after treatment with a drug or compound
Resource: https://clue.io/

Up-regulated or higher (60):
AAK1, ABRAXAS2, ANGPT2, AP2S1, APMAP, ATXN1, ATXN2L, BCL7C, BNIP3L, BTN2A2, C11orf71, CACNA1D, CALU, CASP1, CCND2, CCND3, CDC14B, CHMP4A, CLEC16A, COPZ2, DNAJC24, DNASE1L2, ENPP1, FAM234B, FGA,
FLNB, FN1, GRB10, GUCA1A, HAB1, HLA-DRA, HOXA10, HRH3, IL16, ITCH, KIF18B, KLF3-AS1, KRT19P2, MIS18A, MRPL19, NOX4, NPM1, NRXN2, NUBP2, NUP188, OAS1, OGFOD3, PRCP, PRKX, PTMA,
RAB3GAP1, RAD50, RTN3, SLC75A1, TAF1A, TAPBPL, TCF12, TMEM97, UBE2C, UBQLN2

Down-regulated or lower (109):
COG7, CCL18, AKR1A1, GAST, TEDC2, ADAM17, LAGE3, YJU2, GABPB1-IT1, TMCO1, CD55, COL19A1, ACKR1, ARFIP2, DCP1A, ADK, BIRC2, HK2, EVX1, GLI2, ARF4, PRR7, BCL2L10, ASF1A, CEP68,
GPR176, PPP2R5B, GLOD4, ALDH7A1, GAB1, ANKRD12, AMFR, CENPE, CCDC40, BEGAIN, AMACR, ASAP3, CD86, CACNB1, LSR, COL5A1, CTTN, CEP70, CSN1S1, GRAMD1B, UBE3B, PLS1, EN2, ATP5PB, DEFB1,
GPC1, FTSJ1, CENPC, AMIGO2, AMZ2, CTSE, C2orf72, PRG4, HOOK1, GRN, ACSBG1, GRB14, DAXX, BAD, CHN2, COASY, ZNF862, FERMT2, CEP131, F7, CCDC33, AMT, AFF1, EIF2B3, CROCCP3,
ATRAID, BHLHE40, CNOT7, C2CD2, CHRNG, CD81, MIA2, ATP5MJ, TBP, GJB5, ARHGAP1, SOCS2, ARPP19, ANK3, GJB4, ABCC6, ADRB2, AKIRIN2-AS1, PSMC6, STXBP2, EML3, DHRS2, LINC00574, CDHR1, ACSF2,
AKT3, AKR1C1, TCERG1, KNL1, RBM48, CRB1, NPRL2, FABP6, CAPNS1
